# Genes Down-Regulated In Expression In Cerebrum Of 27 Wk R6/1 HD Mice GSE3621

Organism: Mus musculus
Source: Enrichr library HDSigDB Mouse 2021
Set type: gene signatures collected for Huntington's disease research
Resource: https://www.hdinhd.org/

Genes (353):
Rasl10a, Kctd4, Ovol2, Mybpc3, Wdfy1, Ctxn1, Egr3, Rasgrp2, Rreb1, Fibcd1, Arpp19, Tm6sf2, Cabp1, Kcnip4, Ecel1, Snrk, Cabp7, Nectin3, Aplnr, F3, Kcnn1, Txlng, Ramp3, Il33, Catsperz,
Kcnv1, Tspan11, Rgs14, Eya2, Slc6a3, Fezf2, Grm2, Drd1, Hrh3, Plk5, Id2, Oxt, Fads1, Socs2, Gpr6, Rgs4, Herc3, Sst, Calb1, Grk5, Synpo2, Cacng3, Cacna2d3, Clcn2, Fgfr3,
Ak4, Abcc8, Dmkn, Plvap, Etnppl, Nab2, Cpne9, Hapln1, Rgs11, Faim2, Hapln4, Rab3c, Ido1, Tamalin, Nos1ap, Kcnt1, Olfm1, Fam53b, Ddn, Myo5b, Gsg1l, Crh, Klf10, C1ql2, Per1,
Ppp1r16b, Marchf11, Rgs9, Gp1bb, Tpm3, Cfap300, Ankrd63, Kcnma1, Dclk1, Myo9b, Sfswap, Jmjd1c, Ptgs2, Wfs1, Wnt7a, Pmepa1, Col19a1, Nexn, Pde7b, Htr1a, Ryr1, Avp, Cplx3, Pde10a, Sstr4,
Atp2b1, Mast3, Scn4b, Vip, Tyro3, Inf2, Gpr83, Nptx2, Grm3, Spink8, Septin5, Wipf3, Itpka, Gmppa, Lrig1, Syndig1l, Rgs16, Slc6a4, Trpc3, Syt7, Camk2a, Klk6, Clmn, Kcnq5, Fam117a,
Eomes, Aifm3, Drd2, Ntsr2, Psrc1, Fcho1, Dio2, Tuba8, Rgs20, Wscd2, Krt222, Camk1g, Lpl, Rsph10b, Crocc, Kcnj9, Rspo2, Ltbp2, Ier5l, Plxdc1, Smoc2, Papss2, Mapk12, Igfbp5, Gng13,
Kit, Nr4a3, Pcp2, Dgkz, Ntng1, Asgr1, Garnl3, Acvr1c, Baiap2, Cckbr, Mal, Pmch, Sbk1, Pitpnm2, Fosl2, Hlf, Agt, Prkcg, Proser2, Slc4a4, Cep128, Dsp, Bmp1, Itih3, Stard8,
Plpp3, Slc39a2, Epop, Zfp64, Gpr88, Nppc, Rin1, Sstr2, Myl4, Nptx1, Pcsk2, Trib1, Tafa1, Npy, Kcnj10, Rskr, Slc1a2, Cartpt, Myh7b, Nos1, Crhr1, Sema7a, Crym, Adamts3, Npy2r,
Fgf11, Matn2, Fbxw7, Shisa6, Cspp1, Nptxr, Pdzd2, Slc18a2, Tpbg, Itpr1, Grm4, Ldhd, Col5a1, Cplx2, Stap2, Cep95, Fam107a, Schip1, Ngef, Alox12b, Camkk2, Tph2, Rasgrp1, Ovgp1, Tmem132a,
Dusp14, Arpp21, Rhbdl3, Rgs8, Synpo, Dusp5, Msmo1, Dusp1, Cck, Tle2, Tspoap1, Qrfpr, Cxcl14, Ndrg2, Rflnb, Lamp5, Myh6, Slc6a11, Strip2, Prkcd, Kctd16, Grik1, Lgi4, Plp1, Bhlhe40,
Necab3, Prkg2, Ano3, Crhbp, Ankrd33b, Glul, Rasd1, Atp13a4, Pdp1, Gfra2, Junb, Gja1, Tcf7l2, Hpca, Ssbp4, Htr1d, Frg1, Gabra2, Pradc1, Zmynd8, Tlcd1, Tspan2, Usp2, Rasd2, Enc1,
Hs3st2, Fjx1, Ccni, Spag5, Homer1, Pdyn, Ccdc28b, Smim7, Camkv, Gprc5c, Ccn2, Lypd6, Trhde, Rtn4rl1, Ak5, Mfge8, Per3, Gprc5b, Gabrd, Nr4a2, Arc, Npnt, Ppp1r3c, Myh7, Adora2a,
Tmem132d, Ddit4l, Insl5, Lingo1, Fam131a, Slc10a4, Psd2, Nnat, Ccn4, Erc2, Lypd1, Malat1, Sdr39u1, Pamr1, Mcf2, Rph3a, Ddc, Spa17, Prmt8, Plch2, Penk, Sema4a, Plekhg4, Pthlh, Akap5,
Tnnc1, Idi1-ps1, Htra1, Atp2b2, Kcnh3, Ppp1r1b, Kalrn, Kctd1, Grp, Aldoc, Thrsp, Pdlim7, Gria3, Pcp4, Ttyh1, Cacng6, Slc24a4, Doc2b, Il20rb, Septin3, Abi3bp, Egr2, Chn1, Cpne7, Kcnip2,
Hspa1b, Prkcb, Col18a1

Study: GSE3621
